# CPC007 HT29 24H-BRD-K83213280-10.0

Organism: Homo sapiens
Source: Enrichr library LINCS L1000 Chem Pert
Set type: genes differentially expressed after treatment with a drug or compound
Resource: https://clue.io/

Up-regulated or higher (63):
- FLJ42627 (uncharacterized LOC645644)
- ZNHIT1 (zinc finger HIT-type containing 1)
- SNCA (synuclein alpha)
- KDM4C (lysine demethylase 4C)
- AGL (amylo-alpha-1,6-glucosidase and 4-alpha-glucanotransferase)
- MAIP1 (matrix AAA peptidase interacting protein 1)
- KAZALD1 (Kazal type serine peptidase inhibitor domain 1)
- ASGR2 (asialoglycoprotein receptor 2)
- CAT (catalase)
- DNAH9 (dynein axonemal heavy chain 9)
- ADAM10 (ADAM metallopeptidase domain 10)
- BRCA2 (BRCA2 DNA repair associated)
- ADAR (adenosine deaminase RNA specific)
- RRP8 (ribosomal RNA processing 8)
- ZZEF1 (zinc finger ZZ-type and EF-hand domain containing 1)
- GAP43 (growth associated protein 43)
- POLD4 (DNA polymerase delta 4, accessory subunit)
- NOSIP (nitric oxide synthase interacting protein)
- ZSCAN12 (zinc finger and SCAN domain containing 12)
- ABHD5 (abhydrolase domain containing 5, lysophosphatidic acid acyltransferase)
- ATP2B1 (ATPase plasma membrane Ca2+ transporting 1)
- ZYX (zyxin)
- DKFZP434A062 (uncharacterized LOC26102)
- XPNPEP2 (X-prolyl aminopeptidase 2)
- SLC11A2 (solute carrier family 11 member 2)
- MVB12B (multivesicular body subunit 12B)
- TRIM13 (tripartite motif containing 13)
- ASAP3 (ArfGAP with SH3 domain, ankyrin repeat and PH domain 3)
- SLC25A4 (solute carrier family 25 member 4)
- ZSCAN16 (zinc finger and SCAN domain containing 16)
- CDHR1 (cadherin related family member 1)
- COL8A2 (collagen type VIII alpha 2 chain)
- ADCY2 (adenylate cyclase 2)
- NR3C1 (nuclear receptor subfamily 3 group C member 1)
- FERMT2 (FERM domain containing kindlin 2)
- FBXO9 (F-box protein 9)
- BCL6 (BCL6 transcription repressor)
- ADH5 (alcohol dehydrogenase 5 (class III), chi polypeptide)
- ATP6V0C (ATPase H+ transporting V0 subunit c)
- CA14 (carbonic anhydrase 14)
- DRD2 (dopamine receptor D2)
- ZNF83 (zinc finger protein 83)
- GRID2 (glutamate ionotropic receptor delta type subunit 2)
- P4HTM (prolyl 4-hydroxylase, transmembrane)
- CDKN1B (cyclin dependent kinase inhibitor 1B)
- APOC4 (apolipoprotein C4)
- ADD3 (adducin 3)
- CIB2 (calcium and integrin binding family member 2)
- DYNC2LI1 (dynein cytoplasmic 2 light intermediate chain 1)
- ZNF821 (zinc finger protein 821)
- CETN3 (centrin 3)
- FEN1 (flap structure-specific endonuclease 1)
- CMAS (cytidine monophosphate N-acetylneuraminic acid synthetase)
- ZRSR2 (zinc finger CCCH-type, RNA binding motif and serine/arginine rich 2)
- ZNF862 (zinc finger protein 862)
- ERLIN1 (ER lipid raft associated 1)
- ZNF787 (zinc finger protein 787)
- ASRGL1 (asparaginase and isoaspartyl peptidase 1)
- ARID4B (AT-rich interaction domain 4B)
- RAC2 (Rac family small GTPase 2)
- ACSBG1 (acyl-CoA synthetase bubblegum family member 1)
- TIPARP (TCDD inducible poly(ADP-ribose) polymerase)
- C2CD5 (C2 calcium dependent domain containing 5)

Down-regulated or lower (33):
NOP14-AS1, TRMO, ABCC8, BAZ2A, CATSPERZ, HAVCR1, EHD2, B4GALT7, EPRS1, AKR1C3, PLCB3, DYNC1LI2, FBXO5, IRF1, AKR1C1, HHLA1, DTNA, AHNAK, CRB1, KCND2, AOAH, NUP133, BBLN, TRMT5, GJA4,
PNOC, HEXB, FGA, POLG2, DBH, ZNF10, PRKACA, MAP4K5
